Organism: Homo sapiens
Source: Harmonizome dataset CM4AI KOLF21J CRISPRi Gene Perturbation Atlas
Set type: gene perturbation
Association: gene-gene perturbation associations by differential expression of gene A following perturbation of gene B
Measurement: gene expression by RNA-seq

Increased expression (203):
TMPRSS13, LYPD5, SLC38A8, KIAA2012, CHCHD1, PPP1R1B, LRTM3, ZGLP1, GUCY2D, SPOCK2, UTS2B, GYPB, PAGE4, CCNI2, ZNF541, CSRNP1, FXYD3, TNFRSF13B, MRC1, MAJIN, NPAP1, VXN, AQP7, PLIN1, OR1A1,
FGL1, AKR1C2, SLC5A1, FABP1, IGFL3, SLC26A4, PRELP, RAX, PKP1, MS4A15, EPHB3, CPLX4, CRYGA, S100A1, DRGX, TTLL8, WFDC12, KCNE2, KCNE1, GNAT3, PCDH8, CA6, TNIP3, APOA2, PAX3,
CES5A, SOST, FGF21, OR11H4, H1-6, PLG, ST6GALNAC2, OR6F1, SMPX, PAPOLB, KCND3, CLEC6A, H3-5, CPLANE2, SPMIP11, LY6S, LINC02268, CSP2, TMEM238L, TENT5D, WDR97, TAFA3, CELA2A, EXOC3L1, CD300LG,
RS1, SIX2, UPK3B, SLC6A19, OR7C1, CD274, ZACN, HDC, NXPE1, TMEM179, PIWIL3, OR2L2, SH3TC1, NR1I3, CBLN2, DSG1, TNFRSF14, CYP26C1, CD3E, CFI, ZC3H11D, HK3, SAMD5, SIRPG, EPGN,
RAB40AL, P2RX2, SLC22A24, VWA7, P2RY10, BAHCC1, HTR1E, CPA2, HMGCS2, ADAM8, C2orf66, CXCR4, HLA-DQA1, CHIT1, DMRTB1, MSMB, EVI2A, MB, CNGB1, PPP1R27, LMX1B, GPR148, ADAP1, CAPSL, CSF1R,
NT5C1B, VAV1, PLA2G12B, C7orf33, CLEC9A, SLC36A3, ADGRA1, MAGEB17, FOXG1, ADAM20, UQCRB, GRAPL, PIK3R6, HSPB9, C9orf57, TRPM8, KCNJ12, NPAS4, PRRX1, FAM25A, ACKR2, ANGPTL6, NEUROD2, GFI1B, SPZ1,
DNAH12, DACT3, ZC3H11B, NGB, ASCL2, LPO, CIDEA, MNX1, ABCB4, GATD3, RPS24, ESF1, EXOG, RMC1, GJA1, RRAS2, TMEM14B, CDCA5, ZNF713, CD40, SAMD14, MOB3C, ELF1, ISM2, BCL7C,
PPP1R14B, SHROOM2, SMPD2, DCAF12L1, HTT, ASIC1, GAPDH, TMEM165, RNF121, HSPB2, RGPD3, MRPL18, BTF3, LGALS3, ADGRA3, HNRNPF, CDKL3, TUT1, HNRNPH1, FBXO22, PRKRIP1, RPL9, ARF4, RPS19, SELENON,
SBK2, CAVIN3, TCEANC

Decreased expression (89):
TLR2, TNN, PLCXD3, CNTNAP4, SLC28A2, TTPA, CCDC38, LINC02798, HIPK4, NPIPA5, SPINK13, CYP26A1, ETV7, ITIH4, FBXO6, OPRL1, LYVE1, CES4A, DOK1, GATA4, DYNAP, DDTL, ESR1, IRF2-DT, TMPRSS11D,
INHBE, CASP7, GPD2, AUTS2, ZNF396, EIF3CL, YAF2, RGCC, CCNF, RAB11FIP1, ARHGEF4, SLC24A4, HIVEP1, TMEM108, CSTF2, CEND1, ATP9B, MAP4K4, GFPT2, RCBTB1, MYO3A, LRRC8E, MICAL2, CIITA, HERC2,
CCDC184, CCDC163, NFAT5, USP47, MYO1D, GPR155, RPP38, BORA, WDR37, CLDN3, C10orf95, ALG1, TECPR1, KNL1, ZFP90, COL28A1, ENOX2, FABP7, SRC, NEXN, CALY, LIMK1, OCRL, DLG1, SEMA4B,
TRIM9, NPIPA2, C2CD2L, CUL4A, CEP19, IL4I1, RNF31, MMUT, NDUFA9, FGFR2, IFNGR1, PROSER1, CDC14B, SLC7A10

Gene set: PSPH
phosphoserine phosphatase. The protein encoded by this gene belongs to a subfamily of the phosphotransferases. This encoded enzyme is responsible for the third and last step in L-serine formation. It catalyzes magnesium-dependent hydrolysis of L-phosphoserine and is also involved in an exchange reaction between L-serine and L-phosphoserine. Deficiency of this protein is thought to be linked to Williams syndrome. [provided by RefSeq, Jul 2008] (NCBI Entrez Gene Database, 5723)
